Set: BRD-M76499661
Species: Homo sapiens
Database: Harmonizome dataset LINCS L1000 CMAP Chemical Perturbation Consensus Signatures
Set type: small molecule perturbation
Association: gene-small molecule associations by differential expression of gene following small molecule perturbation
Measurement: gene expression by L1000 assay

Increased expression (4):
GRB7, CROCCP3, ARHGEF7, DAB2

Decreased expression (21):
- RPS6 (ribosomal protein S6)
- RPL24 (ribosomal protein L24)
- RPL4 (ribosomal protein L4)
- RPL17 (ribosomal protein L17)
- RPS16 (ribosomal protein S16)
- RPL12 (ribosomal protein L12)
- RPL10A (ribosomal protein L10a)
- RPL22 (ribosomal protein L22)
- RPL21 (ribosomal protein L21)
- RPL36AL (ribosomal protein L36a like)
- RPL11 (ribosomal protein L11)
- RPL13 (ribosomal protein L13)
- RPL8 (ribosomal protein L8)
- RPL29 (ribosomal protein L29)
- RPL3 (ribosomal protein L3)
- RPL28 (ribosomal protein L28)
- RPS3A (ribosomal protein S3A)
- RPS2 (ribosomal protein S2)
- NACA (nascent polypeptide associated complex subunit alpha)
- RPS9 (ribosomal protein S9)
- RPL26 (ribosomal protein L26)
